Regulation of cancer cell response to immune system in KP-4, CAR T cells 1 Ratio of effector cells/target cells
Homo sapiens, BioGRID ORCS

KO of hit genes with a positive log2fc show enrichment in populations exposed to CAR T cells suggesting KO of the gene confers resistance to T cells|KO of hit genes with a negative log2fc show depletion in populations exposed to CAR T cells suggesting KO of the gene confers sensitivity to T cells

Cells: KP-4 (Cancer Cell Line)
Setup: T cell exposure, 13 Days, CAR T cells 1 Ratio of effector cells/target cells
Phenotype: cell proliferation
Library: Brunello (human) (CRISPRn, knockout, Cas9)
Format: Pool, positive and negative selection
Genes scored: 20080
Analysis: Log2 Fold Change (L2FC)
Hit criterion: Score.2 (p-Value) > 1.3
Study: Hagel KR (2022), PMID 36548402

Hits (532):
GPAA1, PIGT, PIGA, PIGP, PIGL, MSLN, PIGW, DPM1, PIGC, PIGU, PIGS, PIGK, PIGQ, PIGM, PIGX, PIGV, WASH4P, WASH2P, JAK2, SNRPGP15, STAT1, SNRPGP10, SNRPG, PRPF6, DPM3,
DUX4L8, RSL24D1P11, PIGH, DNAJA3, WASH9P, WASH7P, WASH3P, OR1N1, RPL37A, TUBA1C, IFNGR2, STAMBP, IPO13, FCGR2C, IMP3, METTL26, KNCN, CFAP74, TFIP11, TET3, PIGF, KARS1, DDX10, TOP3A, CPD,
SUMO2P6, SUMO2P17, CDC16, SPDL1, BNC2, GTPBP4, CABP7, PSMD3, CCDC162P, LCE2A, UNC5C, CRKL, SDAD1, DMAP1, RPL13A, MED8, SORL1, KRT73, MYPN, SAE1, ECD, C8G, MINDY4, DBR1, RPS6KB1,
FCGR2B, ABCE1, M1AP, CDC37, LINC03040, FLII, BLVRA, EIF2S1, POLB, IFNGR1, BRK1, LSM11, NHSL3, RARS1, RPL17P34, RPL17P18, KRT36, PRMT5, SLC44A1, KLC1, BUB3, SPRING1, NOP16, WASHC1, PHC1P1,
MCM7, C1orf162, NO_SITE_35, PCNA, INKA2, PSME1, APP, PSMB7, RGL2, POLR1C, TSSC2, HEPACAM, SYT14, DLC1, ZNF592, IGFBP3, DENR, DOCK3, DHX8, CENPL, ABCG5, NOD1, ZP1, SAXO5, ARV1,
GABRA6, SSX8P, MS4A4A, GTF2H1, TRIM16L, MRPL32, PDXDC2P-NPIPB14P, TERF2, TOP2A, NDUFS3, FAM222B, COPS4, TUBA1B, PSMA6, TRAPPC2B, RPP38-DT, GOLGA7B, GTF3A, AQP12B, GJC1, NIP7, PPP1R3F, OR4F8BP, OR4F7P, PCOTHP1,
OR4F1P, BORA, TCAF1P1, GNRHR, IFI44L, PSMB5, GMPPB, OR4F2P, HAUS3, NSMCE2, PSMD14, CDC123, POLR3A, RPS11, RPS9, CIAO1, ACLY, TBC1D3P2, C1QTNF9, SREBF1, MBTPS1, ZBTB3, OR4F21, DNMT1, PGA5,
WDR82, NUP214, ATP6V1C1, OR4F3, OR4F29, OR4F16, POLR2J3, POLR2J, SPACA9, ISY1-RAB43, ISY1, PNRC1, SPATA21, POLR2J4, OR4F28P, HSPE1, GTF3C3, PABPN1, ATP5MGP2, NCEH1, WDR3, ATP5MGP3, RPL24P4, NUP93, FBXO10,
SGPL1, MED21, LY6S-AS1, ANKRD1, TCAF1, EARS2, PLK1, USB1, ANKRD20A3P, CNTNAP3C, NOTUM, USF1, ANKRD20A2P, CETN1, BEND5, ISCA1P1, SLC29A1, BMP2, PSMD5, LINC01189, IL18RAP, NLRP4, SLC13A3, CNTNAP3, ELL,
YARS1, CYP20A1, KRTAP25-1, ATP5MG, MISP3, CEBPG, KCNE4, MAP1LC3B2, ADH4, BAGE2, ZFYVE27, NDUFB2, RSPH1, C17orf107, USP17L9P, JUN, LZIC, PC, USP17L5, USP17L30, USP17L29, USP17L28, USP17L27, USP17L26, USP17L25,
USP17L24, PSD, NDFIP2, CLN6, PISD, C3AR1, DNAAF2, KIF4A, USP17L6P, DYRK2, MAGEA1, FMN1, GKN2, DMRTC1B, DMRTC1, CRYBB3, MRPL22, ISCA1, VARS2, LIPA, NIPBL, ATG12, SAMD14, GPR151, NLRP12,
RBM10, DNAJC2, ATAD3C, ATRIP-TREX1, FAM76A, SNRPF, PLSCR3, MGLL, GLRA3, OR6K2, GALNT11, SLC25A1, SNRPB, VIP, ZNF207, DSTYK, POPDC2, XRCC5, XRN2, FRS3, ALDOB, THEMIS2, RBM14, RPP40, TULP1,
USH1G, SEC11A, TMEM167A, DPYSL4, LIN7C, GAL, REDIC1, PRIM1, THRAP3, GARNL3, FRAS1, DSC2, HADH, GPC3, CCND1, KDM6A, JUNB, DHX58, TFPI, SEC13, CDKL2, TMED4, TLN1, UGT2B7, ATP5F1A,
KIAA1614, TEX46, FAM237A, EPB41L1, AFG2A, GPR146, GTPBP10, EVA1C, CADM3, METTL21A, CNPY3-GNMT, PHEX, LATS1, NMI, BIVM-ERCC5, ACTR5, FOXJ1, SPOP, CCDC18, CDH12, ABCC10, C11orf86, DLX6, NXT2, KDSR,
IL36RN, PNLIP, ERCC5, TRIM34, BCR, MORN5, HSPA7, SPATA2L, HAUS2, PWP1, CENPU, WDR83, SPINDOC, GNGT1, SLC12A9, FAM110C, SLC25A18, SELENOP, SNN, BOC, ABR, CALCOCO1, KRTAP9-7, CASP7, IFT81,
PLD5, ZNF81, DMD, RBMS2, TMEM203, EIF4ENIF1, CCDC63, BRDT, FAM24B-CUZD1, CUZD1, SPNS2, PNPLA7, ANGPTL8, WNT2, RUNX3, NRIP3, DSCC1, CFAP298-TCP10L, SOX1, RDH13, CCDC74A, XCL1, SENP6, SYT7, ZCWPW2,
BRAP, CCDC138, H4C3, PLXNB1, TRAIP, PLAC9, CHRNA6, CSDE1, VPS37A, BZW1, GFRA4, ARL8A, PHF6, CCNQ, ELOB, PLEKHA2, MOCS3, PLCB3, HSPA6, ATP5MK, FAM221A, C1orf56, SUN2, ELFN2, JMJD6,
GJB7, SUPV3L1, TSC1, L3MBTL1, NELFE, ZNF671, DDX46, ZNF648, A4GNT, TAMALIN, HSPBAP1, CDK18, RNF128, LYSMD4, MPLKIP, MUC17, SPON1, ZNF106, CCDC51, SLC16A11, B4GALNT1, CAB39, MED12, CBX6, CST6,
ZNF382, OASL, KIF3A, CNOT6, EI24, AAAS, CACNG7, VPS35L, VWA5A, HADHB, EIF2AK1, PPP1R9B, VEGFD, SLC35A2, ACSL3, GFRA2, CDC42EP1, DSE, SETD2, OR2M2, KLK2, G6PD, ATP6AP1, APOL2, UBAC1,
LIMD2, ARRB2, CRYL1, TSC2, FFAR4, PLVAP, ADSS2, ACSM1, NDRG3, PNPLA6, RBPJ, PSMB4, OR10J5, CATSPERB, ZNF644, PPM1G, OR7G2, WBP4, UBE2Z, TM9SF2, CD3D, ANO7, KMT5B, LRCH2, C1QTNF3-AMACR,
SRP68, P2RX2, NRIP3-DT, DNM3, RANBP9, SPTBN2, DNAH17, YRDC, BPI, STAT3, HSDL2, ERGIC1, BAZ1A, NEB, VOPP2P, PTPN2, LGALS8, NAMPT, HTRA2, LOC100420446, LRRC56, MICALL1, LOC101927825, PPCS, FITM2,
MAML1, NMNAT1, CHD4, LIPT2, LIAS, ATP5MKP1, IPPK
